SPI1 KD MOUSE GSE5654 CREEDSID GENE 202
Mus musculus, Enrichr library TF Perturbations Followed by Expression

Study: GSE5654
Set type: genes differentially expressed after knockdown, knockout, mutation or overexpression of the named gene
Resource: http://www.ncbi.nlm.nih.gov/geo/

Up-regulated or higher (228):
Acadl, Acsl5, Adgrg3, Afap1l1, Aff3, Agpat2, AHSA2P, Anapc5, Ankrd48, Apex1, Aqp1, Arhgdib, Atp1b1, Atp5f1a, Atp5f1b, Atp5f1d, B2m, Blvrb, C3, Camp, Cbfb, Cct3, Cct5, Cct7, Cd177,
Cd48, Cd72, Cdca5, Cdk1, Cdk2ap1, Cdk4, Cdk5rap1, Cep19, Chchd2, Chit1, Clec4d, Clec4e, Clic1, Clu, Cox5b, Cox6a1, Cpa3, Cpsf1, Crip1, Crtap, Csnk2b, Ctsd, Ctse, Ctsg, Ctsw,
Cyc1, Dctpp1, Ddb1, Dipk1b, Dnajc9, Ech1, Egfl7, Eif3c, Eif3d, Elane, Emilin2, Emp3, Ereg, Ermap, Exosc7, F2r, Fabp5, Fah, Fbl, Fen1, Fth1, Fxyd5, Gar1, Gbp2, Gclm,
Gem, Gnb2, Golm1, Gpr65, Gps1, Gstp1, Gtf3a, GVINP1, Gzmb, Hemgn, Hmga2, Hnrnpf, Hp, Hsp90ab1, Hspd1, Hspe1, Hsph1, Idh3b, Idh3g, Ifitm2, Ifitm3, Il1rl1, Il2rg, Impdh2, Irgm1,
Isg20, Itgb7, Klf1, Klhl6, Lcn2, Ldha, Lgals3bp, Lgals9, Lig1, Lilrb4a, Lrg1, Lxn, Lypd6b, Macrod1, Mapk12, Mcemp1, Mcm7, Mfge8, Mfng, Mgst2, Mif, Mki67, Mogs, Mpo, Mthfd1,
Ndufa13, Ndufs7, Ndufv3, Nedd4, Nfe2, Nhp2, Nkg7, Myc, Nop10, Nr1i3, NR1I4, Nrgn, Nt5c, Nt5dc2, Nudt1, Nup62, Osbpl5, Pcna, Pde2a, Pdgfrb, Pdrg1, Pebp1, Phb1, Pigq, Plp2,
Pnp, Pold2, Polr2l, Ppa1, Ppm1g, Ppp1ca, Prdx2, Prdx5, Prim1, Prtn3, Psma2, Psmb10, Psmb3, Psmb4, Psmb5, Psmb9, Psmc3, Psmd12, Psmd5, Psme1, Psme2, Ptprcap, Ranbp1, Rapsn, Rasl11b,
Rfc5, Rp9, Rpa1, Rpl26, Rpl28, Rpl4, Rpl6, Rps11, Rps15, Ruvbl1, Ruvbl2, S100a10, S100a11, S100a8, Sdhb, Sdsl, Selplg, Sema4a, Serinc3, Sh2d5, Sh3bgrl3, Shisa5, Slc22a3, Slc29a1, Slco3a1,
Smyd2, Snrpb, Snrpd2, Snrpf, Snx1, Srm, Sstr2, Stip1, Stx2, Sulf2, Tagln2, Tap2, Thbs4, Tk1, Tmem238, Tmem98, Tpi1, Trim28, Tspan4, U2af2, Ubald2, Ubxn1, Urod, Vim, Vps28,
Xpc, Zkscan17, Zmpste24

Down-regulated or lower (274):
Abracl Acp5 Actr3 Adgrl4 Adnp Adprhl1 Adss1 Prg3 Alas1 Alox5ap Antxr2 Anxa3 Anxa5 Arhgap15 Armcx2 Asah1 Atp11b Atp6ap2 Atp6v0b Atp6v0c Atp6v0d1 Atp6v0e Atp6v1a B4galt6 Bcap29
Bex1 Bex4 Bloc1s2 Btg2 Btk Capg Casp2 Ccl3 Ccl4 Cd24a Cd34 Cd53 Cd74 Cd79b Cd81 Chst1 Clec1b Clk1 Cmas Cmbl Coro1a Cotl1 Cox7a2l Creld2 Crlf2
Crlf3 Cst3 Ctsk Ctss Cyb5r4 Cyba Dazap2 Dctn6 Ddx3x Def8 Dennd5a Derl3 Dhx15 Dmkn Dnajb9 Dram1 Dtx3 Dusp1 Dusp2 Ebi3 Eef2k Eeig2 Efhd2 Egr1 Eid1
Eif1 Eif4a2 Elovl5 Emb Hlf Epx Etfb Fat2 Fbp1 Fchsd2 Fes Fkbp2 Flt3 Fmnl2 Fndc3b Fos Fosb Frat2 Gas5 Gatm Gdpd3 Gfi1 Gng10 Golga7 Gpc1
Gpx1 Gsr H1f2 H3f3b Hacd4 Hdc Hexa Hk3 Hnmt Hnrnph1 Hnrnpk Hsd11b1 Hsd17b11 Hspa1a Hspa1b Hspa5 Dap Idh1 Ier2 Ier3 Igfbp4 Ighg1 Ighg3 Ighm Iglc2
Igsf6 Il18 Irag2 Itga2b Itga6 Itgb3 Itm2c Jchain Jun Junb Kcnk12 Kdelr2 Kit Klf2 Krt18 Lamp1 Lamp2 Laptm5 Ldhb Lgals1 Limd2 Lpar6 Lsp1 Lst1 Ltb
Macroh2a1 Magt1 Malat1 Mamdc2 Man2b1 Mapkapk2 Mcl1 Mef2c Mfsd12 Mmp9 Morf4l2 Mpeg1 Ms4a3 Myb Myl10 Myom1 Mzb1 Ncf2 Nckap1l Ndufa1 Neat1 Nfkbia Nkx3-1 Nol4 Nr2f6
Oat Ogfrl1 Oosp1 Osbpl8 P2ry14 P4hb Pdcd4 Pdzk1ip1 Pf4 Pgam1 Phyh Plac8 Plek Plscr3 Polr2k Pou2af1 Ppbp Prg2 Prom1 Ptgr1 Ptgs1 Ptpn6 Ptprc Ptpre Rap1b
Rasgrp3 Reep5 Rere Retreg1 Rgl2 Rgs10 Rgs19 Rgs2 Rhob Rnase6 Zfp36 Rnf7 Rpia Rpl22l1 Rpl27a Rpl34 Rpl38 Rps27a Rps29 Rps9 Rsrp1 Rtn3 S100a9 Sat1 Scarb2
Sec11c Sel1l Selenos Skap2 Slc15a2 Slc25a45 Slc35d3 Slc3a2 Slc44a2 Slpi Smim14 Smpdl3a Snhg8 Spi1 Srgn Srsf5 St8sia4 Stk4 Sun2 Svip Tacc1 Tbxas1 Tceal8 Tfec Tmed2
Tmed9 Tmem165 Tnfrsf13b Tnfrsf1a Tnfsf13 Tpm4 Treml1 Tspoap1 Txndc5 Tyrobp Ube2e1 Ufsp2 Ugt1a10 Upf3b Uqcrb Vamp8 Vdac2 Vwf Wbp2nl Wdfy4 Wsb1 Xbp1 Xist Zbtb18
